MAPK3
Homo sapiens, Harmonizome dataset CM4AI KOLF21J CRISPRi Gene Perturbation Atlas

mitogen-activated protein kinase 3. The protein encoded by this gene is a member of the MAP kinase family. MAP kinases, also known as extracellular signal-regulated kinases (ERKs), act in a signaling cascade that regulates various cellular processes such as proliferation, differentiation, and cell cycle progression in response to a variety of extracellular signals. This kinase is activated by upstream kinases, resulting in its translocation to the nucleus where it phosphorylates nuclear targets. Alternatively spliced transcript variants encoding different protein isoforms have been described. [provided by RefSeq, Jul 2008] (NCBI Entrez Gene Database, 5595)

Set type: gene perturbation
Association: gene-gene perturbation associations by differential expression of gene A following perturbation of gene B
Measurement: gene expression by RNA-seq

Increased expression (199):
CD274, KRT86, KRT80, PROC, OR6C75, PAX8, URAD, ROM1, OOSP1, TNNI1, OR9H1, DGCR6, LIX1, S100A14, ACTL10, DMRT2, DAW1, MPIG6B, NSG2, ABCA6, PRDM1, TMEM255A, C12orf71, ENAH, SLC35G6,
TRH, LDHC, PRODH2, ROBO4, FOXA1, NDST4, OIT3, OR52A5, MPP4, DNASE1L2, RRAD, TRPV5, C8orf74, COL15A1, PRR29, ARSF, GPR22, NEU4, ADH1A, SLC30A4, HBB, GFAP, KRT78, RSPH1, KCNJ4,
CXorf65, GUCY2D, HLX, TMPRSS11D, TMPRSS6, MYZAP, APOBEC3A, MLN, FRG2C, ASB11, ALX3, GPR33, TRAPPC3L, ALDOB, ELFN2, TMEM238L, LOC124903372, NOTCH2NLB, EPCIP, CSNK2A2IP, TMPRSS4, CYLC1, TSPAN1, NTRK1, SLC22A16,
CYP26C1, PCDHA3, OR7C1, MEOX1, HAPLN2, IL6, AWAT1, MYH14, CELA2A, BLNK, NPIPB8, SOAT2, LTB, ARL14EPL, GZMM, GOLGA8H, PSKH2, CDH10, TREH, PKDREJ, TPSB2, SLC52A1, KLHL41, TAS2R50, NUTM1,
BTNL8, FHL1, KCNS1, UBQLNL, HSD17B13, TMEM132D, GAL3ST2, SHISA8, LMOD3, RASGRP3, SLC17A3, NPY2R, WNT1, GBX2, OTP, GOLGA8T, TMEM31, CDH17, SPHKAP, PDCD1LG2, SCNN1B, VSTM1, PTPN20, CATIP, GP5,
COMP, EBF2, A3GALT2, ACKR1, ABCA12, FAM9B, KIAA1755, SLC7A4, FADS6, KCNJ15, TMEM86A, ITPKA, GPR78, TRPM5, ANKRD2, CACNG3, ARGFX, FAM9C, ST18, ABCA4, LVRN, SMYD1, KCNU1, TCF21, FEZF2,
PHEX, ENKUR, C6orf58, RBM15, ABHD11, ENTREP3, UBE2L6, MKRN1, CTNNA3, WDR76, ENTREP2, C16orf96, NFKB2, ZNF213, S1PR5, CT55, BTK, MCM10, ZNF609, SLC25A24, CLIC2, PDLIM2, EPHA8, NMNAT2, CCDC40,
DNAH17, PTRHD1, PIK3CA, PDE4A, DPH1, TECR, DGKE, NSUN6, ANKRD42, ASB1, CLDN10, SPRYD3, ZBTB32, SPTB, PLEKHH1, ZNF350, RXRA, PCSK7, ADAMTS6, MGAT4A, MMD2, CASP6, MAML2, ANKRD12

Decreased expression (82):
TNFRSF13C FNDC11 RPH3A TMEM79 KYNU CCDC39 ACAD9 PAFAH1B1 RGS17 SIRT7 CMIP SHOC1 TRIM56 SEMA6D SUCLG1 SLC52A3 FOSB FKBP1C THSD8 FGF10 TRPM1 PAX7 ZNF835 C17orf107 CD27
PRELP RPS21-DT ZAN CAMK2B CXCR6 AIPL1 PRDM6 FGF18 NUDCD1 ANKRD7 MX1 GSG1L FITM2 ZNF483 CRIP1 PNMA8C LYPD1 UBE2A CDKL5 SOX7 BBS2 IGSF10 FAM43A ZNF74 ZNF274
UBR5 C6orf62 IFI30 TCHP CPD TP53 HNRNPDL ZNF506 CEP350 CRISPLD1 NCOA5 TRAF5 SLC25A12 BTG1 MMP16 UNC5A RPAP2 LHCGR MEST DZIP3 RSRP1 SLC9B1 TEKT3 MATK DNM1
CCDC32 PAK1 C1QL1 ANKRD30BL MCC PARD3 PSMD12
